# haloperidol-2704

Organism: Homo sapiens
Source: Harmonizome dataset CMAP Signatures of Differentially Expressed Genes for Small Molecules
Set type: small molecule perturbation
Association: gene-small molecule associations by differential expression of gene following small molecule perturbation
Measurement: gene expression by microarray

Increased expression (98):
AAK1 ABTB2 BLZF1 CBX7 CD8B CHD5 CHRNB2 CNGB3 COL10A1 COL14A1 COLQ CRP DCAKD DGCR5 DGCR8 DHX34 DST DSTYK DZIP3 ENTREP2 EPHB2 EPS15L1 EVI5 FAM215A FER
FGD2 FLOT1 FSHB GALNT14 GALNT3 GC GJA4 GK2 GPR31 GRM4 HNF1B HOXA10 IGF2-AS IGSF1 IL33R IL3RA INCENP INTS1 IRF2BP1 ITGAM KCNC1 KCND3 KCNE2 KCNH6 KCNJ13
KCNJ15 KLF5 KLHL22 KRT23 LILRA2 LPA MAP4K1 MAPK10 MBNL2 MDM2 MMRN2 MUC6 MYL4 NAB1 NFKBIB OR1D2 OTULINL PARD6A PDE6B PHEX PHTF2 PLPP3 POLG PPIA PPP1R37
PPP1R3A PRKAA2 QPCTL RCAN3 RERE RIMBP2 RPLP2 RUNX1 SCAND2P SGCD SLC11A1 SLC35D2 SLC35F5 SPRR2B SRPK3 TAPT1 TCAF1 TMEM140 TRPS1 ZBTB20 ZNF337 ZNF362 ZNF385D

Decreased expression (98):
- ABHD18 (abhydrolase domain containing 18)
- ADTRP (androgen dependent TFPI regulating protein)
- ALS2CL (ALS2 C-terminal like)
- ANKRD7 (ankyrin repeat domain 7)
- ARHGEF26 (Rho guanine nucleotide exchange factor 26)
- ART1 (ADP-ribosyltransferase 1)
- ATAT1 (alpha tubulin acetyltransferase 1)
- BCAR3 (BCAR3 adaptor protein, NSP family member)
- BCAS3 (BCAS3 microtubule associated cell migration factor)
- BDKRB1 (bradykinin receptor B1)
- C8A (complement C8 alpha chain)
- CABP2 (calcium binding protein 2)
- CAMKMT (calmodulin-lysine N-methyltransferase)
- CCDC92 (coiled-coil domain containing 92)
- CDON (cell adhesion associated, oncogene regulated)
- CHML (CHM like Rab escort protein)
- CHPF (chondroitin polymerizing factor)
- CLCF1 (cardiotrophin like cytokine factor 1)
- CLCN2 (chloride voltage-gated channel 2)
- CLCN5 (Cl-/H+ antiporter 5)
- COX6A2 (cytochrome c oxidase subunit 6A2)
- CRELD1 (CRELD disulfide isomerase 1)
- CYB5R2 (cytochrome b5 reductase 2)
- CYP4F11 (cytochrome P450 family 4 subfamily F member 11)
- DOC2A (double C2 domain alpha)
- DOK5 (docking protein 5)
- ENTPD5 (ectonucleoside triphosphate diphosphohydrolase 5)
- EPX (eosinophil peroxidase)
- EXO5 (exonuclease 5)
- EXOSC1 (exosome component 1)
- EYA3 (EYA transcriptional coactivator and phosphatase 3)
- FAM131A (family with sequence similarity 131 member A)
- FARP2 (FERM, ARH/RhoGEF and pleckstrin domain protein 2)
- FBXL2 (F-box and leucine rich repeat protein 2)
- FGF6 (fibroblast growth factor 6)
- FKBPL (FKBP prolyl isomerase like)
- FZD4 (frizzled class receptor 4)
- G0S2 (G0/G1 switch 2)
- GAA (alpha glucosidase)
- GABARAPL3 (GABA type A receptor associated protein like 3 (pseudogene))
- H2AC16 (H2A clustered histone 16)
- H3C8 (H3 clustered histone 8)
- HEYL (hes related family bHLH transcription factor with YRPW motif like)
- HOXA5 (homeobox A5)
- HOXB9 (homeobox B9)
- IL2 (interleukin 2)
- IL7 (interleukin 7)
- IQSEC2 (IQ motif and Sec7 domain ArfGEF 2)
- IRS1 (insulin receptor substrate 1)
- JAM3 (junctional adhesion molecule 3)
- KRT20 (keratin 20)
- MAGEB2 (MAGE family member B2)
- MAPKBP1 (mitogen-activated protein kinase binding protein 1)
- MKRN3 (makorin ring finger protein 3)
- MMP9 (matrix metallopeptidase 9)
- MNX1 (motor neuron and pancreas homeobox 1)
- NFE2L3 (NFE2 like bZIP transcription factor 3)
- NFKBIL1 (NFKB inhibitor like 1)
- PDE8B (phosphodiesterase 8B)
- PDGFD (platelet derived growth factor D)
- PKD2L2 (polycystin 2 like 2, transient receptor potential cation channel)
- PPM1H (protein phosphatase, Mg2+/Mn2+ dependent 1H)
- PPP2R3B (protein phosphatase 2 regulatory subunit B''beta)
- PRKACG (protein kinase cAMP-activated catalytic subunit gamma)
- PSKH1 (protein serine kinase H1)
- RAB3D (RAB3D, member RAS oncogene family)
- RANBP17 (RAN binding protein 17)
- RAPSN (receptor associated protein of the synapse)
- REPS2 (RALBP1 associated Eps domain containing 2)
- RIN2 (Ras and Rab interactor 2)
- RNF122 (ring finger protein 122)
- RTL8A (retrotransposon Gag like 8A)
- SLC12A8 (solute carrier family 12 member 8)
- SLC22A1 (solute carrier family 22 member 1)
- SLC22A5 (solute carrier family 22 member 5)
- SLC7A9 (solute carrier family 7 member 9)
- SLCO2A1 (solute carrier organic anion transporter family member 2A1)
- SPATA2L (spermatogenesis associated 2 like)
- SPHK1 (sphingosine kinase 1)
- STAB2 (stabilin 2)
- STATH (statherin)
- SULT1B1 (sulfotransferase family 1B member 1)
- SYNJ2BP (synaptojanin 2 binding protein)
- TBX19 (T-box transcription factor 19)
- TMEM209 (transmembrane protein 209)
- TMEM53 (transmembrane protein 53)
- TNFRSF8 (TNF receptor superfamily member 8)
- TRAF1 (TNF receptor associated factor 1)
- TTLL1 (TTL family tubulin polyglutamylase complex subunit L1)
- UPK2 (uroplakin 2)
- WNT1 (Wnt family member 1)
- XDH (xanthine dehydrogenase)
- YPEL1 (yippee like 1)
- ZNF10 (zinc finger protein 10)
- ZNF675 (zinc finger protein 675)
- ZNF76 (zinc finger protein 76)
- ZNF81 (zinc finger protein 81)
- ZNF862 (zinc finger protein 862)
